CPC014 VCAP 6H-s6005-10.0
Homo sapiens, Enrichr library LINCS L1000 Chem Pert

Set type: genes differentially expressed after treatment with a drug or compound
Resource: https://clue.io/

Up-regulated or higher (39):
EPAS1, GJD2, CLN8, CLOCK, PDE6G, CACNG4, LMO4, APEH, DTNA, NPY, DPF2, ITCH, MOCS2, PGGT1B, SLC25A4, TAF4, EIF1AX, CDC14B, NRIP3, PLEKHH3, TERF1, ABCE1, IFT81, APMAP, COPZ1,
EFCAB11, FAM234B, CDC14A, PPP2R5D, WFDC8, KCND3, EIF2B3, MFNG, CEP97, ITGBL1, INHBE, DIMT1, HAVCR1, PRKCI

Down-regulated or lower (26):
- ADAM28 (ADAM metallopeptidase domain 28)
- ALDH6A1 (aldehyde dehydrogenase 6 family member A1)
- APOC4 (apolipoprotein C4)
- ASGR2 (asialoglycoprotein receptor 2)
- ASH1L (ASH1 like histone lysine methyltransferase)
- ATF7IP (activating transcription factor 7 interacting protein)
- ATP9A (ATPase phospholipid transporting 9A)
- BCL7A (BAF chromatin remodeling complex subunit BCL7A)
- BRCA2 (BRCA2 DNA repair associated)
- CD84 (CD84 molecule)
- CDK10 (cyclin dependent kinase 10)
- CEP57 (centrosomal protein 57)
- CYP1A1 (cytochrome P450 family 1 subfamily A member 1)
- DHRS2 (dehydrogenase/reductase 2)
- DOK4 (docking protein 4)
- ECEL1 (endothelin converting enzyme like 1)
- FAM120A (family with sequence similarity 120 member A)
- FYN (FYN proto-oncogene, Src family tyrosine kinase)
- HADHB (hydroxyacyl-CoA dehydrogenase trifunctional multienzyme complex subunit beta)
- HLF (HLF transcription factor, PAR bZIP family member)
- ICAM1 (intercellular adhesion molecule 1)
- MYDGF (myeloid derived growth factor)
- PVRIG (PVR related immunoglobulin domain containing)
- RAB27A (RAB27A, member RAS oncogene family)
- SCARB1 (scavenger receptor class B member 1)
- TARBP1 (tRNA guanosine 2 -O-methyltransferase TARBP1)
